# CPC013 VCAP 6H-BRD-K64525051-10.0

Organism: Homo sapiens
Source: Enrichr library LINCS L1000 Chem Pert
Set type: genes differentially expressed after treatment with a drug or compound
Resource: https://clue.io/

Up-regulated or higher (15):
- CCHCR1 (coiled-coil alpha-helical rod protein 1)
- COL8A1 (collagen type VIII alpha 1 chain)
- ARTN (artemin)
- VPS26C (VPS26 endosomal protein sorting factor C)
- ZNF586 (zinc finger protein 586)
- CREB3L1 (cAMP responsive element binding protein 3 like 1)
- NOTCH1 (notch receptor 1)
- NTRK2 (neurotrophic receptor tyrosine kinase 2)
- DSG2 (desmoglein 2)
- CDK10 (cyclin dependent kinase 10)
- MELK (maternal embryonic leucine zipper kinase)
- DHRS2 (dehydrogenase/reductase 2)
- CALM1 (calmodulin 1)
- SIKE1 (suppressor of IKBKE 1)
- ECEL1 (endothelin converting enzyme like 1)

Down-regulated or lower (22):
ANK2 CUL9 DLEC1 DOCK6 FCGR2C GABBR2 GM2A ID3 ID4 IFRD1 IGFALS IQSEC3 KIAA0509 MPP3 NR0B1 SMNDC1 ZNF783 ZNF787 ZNF79 ZNHIT2 ZNHIT3 ZNHIT6
